Organism: Homo sapiens
Source: CM4AI KOLF21J CRISPRi Gene Perturbation Atlas, Harmonizome

Up-regulated genes (227):
ACTR6, GALNT5, SRD5A2, RHOBTB2, PRR29, SLC25A2, RBM46, LOC102723971, MYF5, HLX, SCT, MAGEL2, HTR1B, RGS11, NKX6-1, CFAP141, PMP2, DAGLB, IFITM10, LONRF3, CAPN14, NPY2R, CYTH4, AKR7L, SIX6,
XKRX, SPATA31E1, SMIM12, SPP2, PROB1, ACSL5, SCAND3, CNNM1, BEST3, CYP3A7, AKR7A3, MMP3, PGRMC2, C3orf22, PROKR2, MYO1A, MYH7, FBXL4, TTR, UBE2U, FUT3, MYO5C, CEP131, HRCT1, EPS15,
C3AR1, PCDHGA3, SMPD3, IL33, CDC37, FXYD2, GPER1, MAGED4B, POTEJ, PPP1R12B, SLC17A8, SNX31, CD244, NUTM2A, GNS, P2RY13, CBLN3, DIRAS2, HRH1, CDHR3, IGFL3, PTGFR, XCR1, ARMC12, LOC124906010,
ABCA9, TEAD1, AICDA, IRX1, MTX3, B3GNT3, PRG4, C1QTNF6, SMCO1, NXPH3, LY6L, MKS1, TBX10, C5orf46, CHRNB2, GLRA3, TCEA3, TMEM132C, LOC107986837, LRRD1, LRRC14, SLC2A2, VSTM2A, CCL24, NKX2-5,
CATSPERT, ADAM18, OPRL1, SLC22A13, CDH10, APLN, PLA2G4D, FKBP3, GOLGA6L4, KCNN4, PSG9, CXCL13, VNN2, DEFB1, POU2F3, ASB15, DRG1, GALC, FCN3, KRT9, SPATA9, APOBEC3H, TNFRSF6B, SPATA22, H2AC1,
PTH, HHIPL2, ZNF396, PAX3, CYRIA, MAMDC4, STON2, RBM39, ADGRE1, ALOX15B, HNF1B, GPR179, ARMH2, MAP1LC3A, RBM19, TM4SF1, SNAI2, LEP, SCAF8, OC90, STX11, LMOD2, ZNF726, CABP7, CDC14A,
CFHR3, PRB1, TMPRSS15, CST1, SMIM38, TENT5D, ITPKA, AUTS2, SLC35D4, SMIM28, TAFA3, MB, CTPS2, KCNU1, FOXS1, AKNAD1, HJURP, NRP2, MUC1, POF1B, LITAFD, FUT8, HK3, CMTM2, COXFA4L3,
RAD51AP2, HS3ST2, FGF9, NELFCD, ANKRD53, THPO, MSX2, SCGB1A1, XPNPEP2, CBLIF, CFAP69, CFAP184, PRB4, CBX8, TMTC3, STOML3, ADGRA1, CLSTN1, LGSN, LRRIQ4, KLK11, TFAP2A, FAM187B, TREH, DFFA,
ADAM32, NWD2, SPAG6, SLC36A3, SEC14L1, C2CD4D, ASGR2, OR2D2, TUBB1, BTBD19, BCL2A1, BEAN1, RAB27B, CRX, MEP1B, GRIA2, GSC, ABCG5, APOBEC4, IMPG1, ODAD2, CELA1, RTN2, ABRA, CXCR2,
GRAP, RHAG

Silenced gene: H4C8
